Gene list: SLC12A5
Species: Homo sapiens
Database: Harmonizome dataset LINCS L1000 CMAP CRISPR Knockout Consensus Signatures
Description: solute carrier family 12 (potassium/chloride transporter), member 5. K-Cl cotransporters are proteins that lower intracellular chloride concentrations below the electrochemical equilibrium potential. The protein encoded by this gene is an integral membrane K-Cl cotransporter that can function in either a net efflux or influx pathway, depending on the chemical concentration gradients of potassium and chloride. The encoded protein can act as a homomultimer, or as a heteromultimer with other K-Cl cotransporters, to maintain chloride homeostasis in neurons. Alternative splicing results in two transcript variants encoding different isoforms. [provided by RefSeq, Sep 2008] (NCBI Entrez Gene Database, 57468)
Link: https://ncbi.nlm.nih.gov/gene/57468
Set type: gene perturbation
Association: gene-gene associations by differential expression of gene A following perturbation of gene B
Measurement: gene expression by L1000 assay

Increased expression (249):
LTF S100A8 CSTA ADI1 KRT5 S100A7 KRT14 S100A9 HS2ST1 GABRP TCN1 IKBKE LCN2 SCGB2A1 SCGB2A2 SERPINE2 KRT6A SLC47A1 OLFM4 PI3 SCGB1D2 NUSAP1 RGS4 AQP3 PITX3
TRIB2 JCHAIN KRT15 ADD3 GUCY2C MGAM PRAME FABP7 BBOX1 COCH PRKCA PAK1 SLC22A4 EMP3 ALCAM CLCA2 CAPN3 CALML5 SDC1 SLC5A6 CD59 RNASE2 YBX3 NELL2 TLR4
CCL5 CHI3L1 PRR7 S100A12 DEFA4 MME F12 FCN1 MYB RCAN1 PIP5K1B KRT6B CRISP3 CHST15 TRIM29 PIP CALML3 RARRES1 NVL CA2 DGKZ CHPT1 GPM6A KRT16 CEACAM8
TMEM158 KRT1 PADI2 MICB MARCKSL1 PBLD PDZK1IP1 OAT KRT17 SRGN BPI MSMO1 HBD TMEM45A CASP10 PRG2 COLEC11 BAMBI SLC6A8 SCN3A ACTN1 ADM MMP7 LEF1 PRTN3
CXCL14 CKAP4 SOX9 AZU1 CYTL1 IL2RG PUF60 POPDC3 SLC15A2 RRAGD CST7 S100P PLAAT4 GSAP PRPF4 VIM LY6D SIX2 SUPV3L1 LGALS13 PLAT CLDN8 CA12 TYRP1 SVIL
PRKAR2B COL6A3 GZMA GNLY IKZF1 DKK1 CRYBG1 GPR65 PDZD8 ARG1 POSTN LCP2 LGALS2 DPEP1 KLF2 ADH5 PCOLCE2 SV2A ENAH CD3E BIN2 TRAPPC3 UROD TUBB2A HPRT1
CCNB1IP1 MZB1 DPYD DIPK1A SCPEP1 FHOD3 ANO10 EDN3 CAMP COG2 SORBS2 LYZ CLNS1A AK4 SLC16A1 ATP6V0E2 DLK1 VTCN1 SPRR1B IRAK3 FXYD3 TMC5 MMP8 MS4A3 SRPX
SERHL2 GAD1 KRT23 MXI1 SLC4A1 TNFSF10 ALOX5AP ACP3 CEACAM1 RNASE3 CETN2 GYPC TMEM38B CD27 PLBD1 SPCS3 PTGES RPA2 NIBAN1 ADORA2B CXADR SNCA VLDLR HDHD3 LCK
TSNAX ELANE FAM171A1 P4HA1 SDHAF3 LORICRIN PIGR IMPA1 KCTD12 GJA1 HSDL2 KRT10 SP140L PDGFRA SERPINB2 SLC12A1 SSX2IP LRRC59 NKG7 RUBCNL LRP4 NDUFA9 LYPD3 NSG1 CYP4F3
CXCL12 TPH1 FABP1 APOBEC3B LPAR6 DEGS1 MT1X FXN FCGBP SLC25A37 CCL20 COX7A2L DSC2 MIA PHF11 RBM38 APOBEC3G EYA2 CYCS PMEL NSDHL SH3YL1 EIF3I ITK

Decreased expression (250):
NFKBIE, FIS1, ACKR3, CPE, CTSZ, TSPAN13, ADIRF, MGLL, AGR2, PCDH17, RNASE1, MAP7, PPP1R13B, VWF, PHACTR2, TGM2, TNS1, ABAT, SASH1, CLU, MET, ADGRF5, BCAT2, TENT5A, TNS3,
KRT18, RGS5, MECOM, FILIP1L, GPX3, ARHGAP29, RBPMS, AMOTL2, HSPB8, TIMP3, ENPP2, DYNLL1, LIMCH1, OLFM1, MYO5C, RPS6KA2, MTUS1, DOCK9, ZNF589, EGR2, CYP2B6, PNN, GUCY1A1, MMP2, PFKFB3,
MGP, ENPP1, LAMP3, CDH5, STK39, CES1, SELENOP, TFPI2, SEPTIN10, THSD7A, AREG, MN1, PPL, PDZD2, ADGRG2, AHR, ISG15, SLIT2, RHOBTB3, GNG11, SCGN, ESR1, AQP1, RARRES2, ADGRG6,
INSR, APOLD1, ID1, COMP, TRIO, LMO3, RGCC, OAS3, SETBP1, FXYD6, SMAD7, JAM2, THBS4, ATP9A, PLAGL1, CACNA2D2, DPT, TMEM176B, AKR1C2, TFF3, DCPH1, BMP2, NEAT1, CBS, IER5,
TMEM47, DTX4, TWIST1, MATN2, KDR, SFRP4, EMP1, SOX4, CNTN1, TCIM, FZD5, TPBG, TPD52L1, OAS1, STARD13, CD83, CGA, LAMA5, ZBED2, EGR1, POLR2D, DUSP5, C1QB, WWC3, MFAP5,
PTPN13, MFAP2, DAAM2, STAT6, DNAJA3, RAB11FIP1, F13A1, PFDN4, PTGIS, SLCO4A1, CYP26B1, CBX5, RHOD, HSPA1A, TBC1D16, ADGRL2, OLFML2A, ELN, AKR1C1, ESRP1, IFI44L, ACKR1, PDGFRL, AZGP1, PBX1,
JUP, GSN, FRY, PLPP1, GULP1, MCF2L, MXRA5, PJA1, CUX1, QKI, CRYBG3, PTGER3, TLE2, SERPING1, FBN2, TTC39A, MMRN2, CCNG2, PDE10A, FGD6, ST6GAL1, YIPF3, SPRY1, BMP6, RHBDF1,
IFI6, ELK3, CLEC3B, VSIG4, PLVAP, EGFL6, SMARCA1, CD34, ASPN, SDC2, MFAP4, SLC39A6, TNFSF4, SPON1, ANO1, A2M, SMARCC2, ETS2, TMSB15A, SLC24A3, SLC29A1, TMT1A, C1QA, ABHD4, CDIPT,
NCAPD3, GFRA1, MALL, AP1S1, CSF1R, FGFR1, MYH11, HSP90B1, ANGPTL2, LRRFIP1, CD163, TNS2, SYT17, PLS3, MAOA, TIE1, IRS1, PEG10, EIF5B, HHEX, BST2, NKX2-1, MAP2, BLNK, CDR2L,
CALCA, ASS1, ECHDC3, JAK1, DCHS1, CLDN1, TNK2, ZNF536, MYO1D, ZSCAN18, PLXNB2, SLC38A1, IGF1, IGF2BP3, CST3, IGF1R, FOXF1, EFNB2, RASA4, NBEA, LAMP5, MEOX1, SNAP25, ADCY9, SYNE1
